Gene set: LJP008 A375 24H-GSK-461364-0.12
Species: Homo sapiens
Database: Enrichr library LINCS L1000 Chem Pert
Set type: genes differentially expressed after treatment with a drug or compound
Resource: https://clue.io/

Up-regulated or higher (46):
- NT5E (5'-nucleotidase ecto)
- LOC100505650
- MAPKAPK3 (MAPK activated protein kinase 3)
- SERPINA5 (serpin family A member 5)
- HBEGF (heparin binding EGF like growth factor)
- PAWR (pro-apoptotic WT1 regulator)
- EGR1 (early growth response 1)
- RARRES1 (retinoic acid receptor responder 1)
- MBD2 (methyl-CpG binding domain protein 2)
- CCN2 (cellular communication network factor 2)
- TNFAIP3 (TNF alpha induced protein 3)
- H2BC5 (H2B clustered histone 5)
- AOC1 (amine oxidase copper containing 1)
- EPB41L3 (erythrocyte membrane protein band 4.1 like 3)
- MGAT2 (alpha-1,6-mannosyl-glycoprotein 2-beta-N-acetylglucosaminyltransferase)
- HSPH1 (heat shock protein family H (Hsp110) member 1)
- CXCL5 (C-X-C motif chemokine ligand 5)
- SERPINE1 (serpin family E member 1)
- ME2 (malic enzyme 2)
- TMEM158 (transmembrane protein 158)
- HSPA6 (heat shock protein family A (Hsp70) member 6)
- KLHDC10 (kelch domain containing 10)
- OLFM4 (olfactomedin 4)
- ZNF430 (zinc finger protein 430)
- CLU (clusterin)
- H2BC8 (H2B clustered histone 8)
- SLC2A5 (solute carrier family 2 member 5)
- FOLR1 (folate receptor alpha)
- VDAC1 (voltage dependent anion channel 1)
- CXCL13 (C-X-C motif chemokine ligand 13)
- VGLL4 (vestigial like family member 4)
- SLC27A2 (solute carrier family 27 member 2)
- ADIRF (adipogenesis regulatory factor)
- CCN1 (cellular communication network factor 1)
- RGS2 (regulator of G protein signaling 2)
- CENPE (centromere protein E)
- ANPEP (alanyl aminopeptidase, membrane)
- BAG2 (BAG cochaperone 2)
- H2BC12L (H2B clustered histone 12 like)
- ASS1 (argininosuccinate synthase 1)
- GATA6 (GATA binding protein 6)
- TPSB2 (tryptase beta 2)
- NR3C1 (nuclear receptor subfamily 3 group C member 1)
- SATB2 (SATB homeobox 2)
- MAPKAPK5 (MAPK activated protein kinase 5)
- TPSAB1 (tryptase alpha/beta 1)

Down-regulated or lower (70):
- A2M (alpha-2-macroglobulin)
- AKR1B10 (aldo-keto reductase family 1 member B10)
- ARHGDIB (Rho GDP dissociation inhibitor beta)
- ATP1B1 (ATPase Na+/K+ transporting subunit beta 1)
- C3 (complement C3)
- CA2 (carbonic anhydrase 2)
- CALR (calreticulin)
- CCNF (cyclin F)
- CD74 (CD74 molecule)
- CDC42 (cell division cycle 42)
- CDCA4 (cell division cycle associated 4)
- CDK1 (cyclin dependent kinase 1)
- CHEK2 (checkpoint kinase 2)
- COL9A3 (collagen type IX alpha 3 chain)
- CPE (carboxypeptidase E)
- DLK1 (delta like non-canonical Notch ligand 1)
- ECHDC2 (enoyl-CoA hydratase domain containing 2)
- EEF1A2 (eukaryotic translation elongation factor 1 alpha 2)
- EIF5A (eukaryotic translation initiation factor 5A)
- ENO2 (enolase 2)
- FBLN1 (fibulin 1)
- FGG (fibrinogen gamma chain)
- FIS1 (fission, mitochondrial 1)
- FN1 (fibronectin 1)
- GAS7 (growth arrest specific 7)
- GPC3 (glypican 3)
- H1-0 (H1.0 linker histone)
- H1-10 (H1.10 linker histone)
- HLA-B (major histocompatibility complex, class I, B)
- HLA-DRA (major histocompatibility complex, class II, DR alpha)
- HSPA1A (heat shock protein family A (Hsp70) member 1A)
- IFITM1 (interferon induced transmembrane protein 1)
- IGF1R (insulin like growth factor 1 receptor)
- IGF2BP3 (insulin like growth factor 2 mRNA binding protein 3)
- IL6ST (interleukin 6 cytokine family signal transducer)
- KCNJ2 (potassium inwardly rectifying channel subfamily J member 2)
- KDM5D (lysine demethylase 5D)
- LAPTM4B (lysosomal protein transmembrane 4 beta)
- LITAF (lipopolysaccharide induced TNF factor)
- MAN2A1 (mannosidase alpha class 2A member 1)
- MGP (matrix Gla protein)
- MTUS1 (microtubule associated scaffold protein 1)
- MYBPC1 (myosin binding protein C1)
- NIBAN1 (niban apoptosis regulator 1)
- NID1 (nidogen 1)
- NR1H2 (nuclear receptor subfamily 1 group H member 2)
- NREP (neuronal regeneration related protein)
- NUCKS1 (nuclear casein kinase and cyclin dependent kinase substrate 1)
- OPHN1 (oligophrenin 1)
- PACSIN3 (protein kinase C and casein kinase substrate in neurons 3)
- PCLAF (PCNA clamp associated factor)
- RELN (reelin)
- RGS5 (regulator of G protein signaling 5)
- RPL38 (ribosomal protein L38)
- RPS4Y1 (ribosomal protein S4 Y-linked 1)
- RRM2 (ribonucleotide reductase regulatory subunit M2)
- S100P (S100 calcium binding protein P)
- SCD (stearoyl-CoA desaturase)
- SELENOP (selenoprotein P)
- SLC16A3 (solute carrier family 16 member 3)
- SPARC (secreted protein acidic and cysteine rich)
- SPON2 (spondin 2)
- SPRY1 (sprouty RTK signaling antagonist 1)
- SRSF6 (serine and arginine rich splicing factor 6)
- STMN2 (stathmin 2)
- TFPI2 (tissue factor pathway inhibitor 2)
- TOP2A (DNA topoisomerase II alpha)
- UBE2A (ubiquitin conjugating enzyme E2 A)
- UBE2C (ubiquitin conjugating enzyme E2 C)
- WDTC1 (WD and tetratricopeptide repeats 1)
